BRD-K59765110
Homo sapiens, Harmonizome dataset LINCS L1000 CMAP Chemical Perturbation Consensus Signatures

Set type: small molecule perturbation
Association: gene-small molecule associations by differential expression of gene following small molecule perturbation
Measurement: gene expression by L1000 assay

Increased expression (335):
TBL2, CLDN11, SHH, LRRC3, DNAJB12, FASTKD4, FKBPL, AURKB, ZBTB7C, MPIG6B, KCNG2, PRKCG, TACO1, BRSK2, TEAD4, LHX5, DOT1L, ATXN7L1, SLC6A9, CCDC40, SOHLH2, OMP, DKK4, HTR1A, MAST1,
PCDHB13, BCL2L10, G6PC3, TIMCC, RGS12, HOXD9, FBXL8, CBARP, ZFP64, ZSCAN2, FUT1, AP5S1, STMN3, ZNF142, PRM2, CCAR2, EEF1AKMT2, PHLDA3, DXO, HROB, S100A5, RXFP3, TRIM46, PRDM8, CASKIN2,
GRIK4, MAPK4, PANK2, ZNF391, BCL2L1, PPP1R17, GP9, SKA1, PMS2P4, ZNF358, CCDC57, MRPL28, AFG2B, LOXL3, DTYMK, KCNQ4, AEN, GPN2, SLC25A6, TECPR2, USP5, EPHA7, TRAPPC8, ZNF668, AANAT,
C10orf95, PCDHB6, ANO2, BOK, LCN1, CASS4, UTF1, GSC2, IL17B, RASSF8, DECR2, CA6, ADAM29, POU3F3, ZBED1, WNT6, ADGRV1, LMX1B, TRMT61A, DUX4L8, CCNE1, IDUA, HJURP, TSSK1B, GRK1,
IRGC, RABGGTA, PSORS1C1, GRIN2D, BMP8B, DDRGK1, TUBG1, IL4, SOX21, DNAH17, OXCT2, MRM1, C22orf31, TSKS, LRIT1, COASY, WNT3, PIN1P1, NMUR1, NHLH1, NECAB3, INO80B, PTDSS2, SLC25A42, UTS2,
JMJD4, SEMA4C, LBX1, GPATCH3, BTG2, KHNYN, GTSE1, MAPK8IP1, LINC01565, FGF8, CELA2A, HBQ1, PLA2G2E, ASMTL-AS1, NEUROD2, OVOL1, ACTL7A, IMPDH2, UBE2C, ABHD8, LRRC20, CELA2B, CACNA1E, TMEM222, ZNF232,
PITX3, SOX18, EMX1, NF2, PRRX2, CYTH2, NSD1, GPR173, C12orf43, THOP1, PPBP, SCN5A, SLC25A31, TAL1, POU6F2, SLC47A1, REXO4, ETV4, EPHX3, PCDHB11, CUX2, TRAIP, GPR4, VARS1, FNDC8,
STK11, SYNGR4, VAX2, H2AC8, TCF7L2, GALR2, ACTL7B, PF4V1, PCGF1, QPCTL, SSTR4, NACAD, ALDH3A1, SETDB1, AURKA, BORA, MCMBP, HTR3B, TMA16, HIC1, RSPH6A, ADGB, SLC39A1, KCNK13, RAB30,
XRCC3, TUBB1, P3H4, DPPA4, ZNF710, SEC14L3, GP2, GJA5, GJA3, TMEM177, GZMH, SLC6A2, MMP17, UBN1, ALKBH4, RCC1, FN3K, TNNT3, GAS8-AS1, CHRNE, RHBDD3, ALG5, MTSS2, RNF25, PTCD1,
LLGL1, PCDHB3, GDF2, CHAF1A, KCNQ2, CPTP, PEX10, GALE, USP32, ST7, FBXO24, LIG3, ARR3, RNF8, ANGPT4, PACS2, AVP, DRD4, JADE3, PPP1R26, CXCR2, RAB11B, TREX2, CACNA1S, COQ4,
MRM3, GTF3C5, LSM2, TUBGCP3, ZNF8, OXT, PES1, ZNF174, GALK1, CELP, PPCDC, URGCP, MAP2, SIGMAR1, LIMK2, GNRH2, NELFB, CBX2, HOXC13, YJU2, CDC25A, PSORS1C2, KIF18A, MAPK7, EXO1,
MYOZ1, CHPF, POLR3B, RNF126P1, E4F1, EFNA2, DEDD, UPK3A, POLD2, MSMB, ALOXE3, PIWIL2, HOXA3, ZNF771, MICALL1, PPDPF, RANBP3, FZD9, AVEN, OPA3, NKX2-8, ZNF79, IFI35, FKBP11, TSSC4,
ZNF324B, CDCA3, TPSG1, MYH13, TUBA3D, TMC7, GNLY, TP73, FGF6, BRD9, MBL1P, SCRT1, ST7L, ONECUT2, TNP1, MIA2, NECTIN1, PCDHB8, SOX1, RBMXL2, TNNI2, TRIP10, RGS11, POLL, TMEM11,
LDHAL6B, MRPL41, DOLPP1, PHB2, SLC6A14, CCT7, PCDHGB4, SRY, CSTF1, FOXD3

Decreased expression (192):
HADHB, BDH1, PTPN1, AMPD3, SELENOP, ITPR1, SCAMP1, ETS2, DUSP10, ADAMDEC1, CPT1A, GSTM4, ZMYND11, MBD4, APOE, CWC25, SLCO2B1, CYLD, DEPTOR, ABCA1, EDEM3, KIDINS220, ALDH6A1, CD164, PTPRC,
LGALS8, CRYZ, COL6A1, ARL6IP5, IKZF2, SCP2, CYP1A2, CIITA, RNF19A, DCAF13, C2CD2L, AHCYL1, ZNF195, MAOA, SDC2, RAP1A, LMAN1, CLIC2, ANKRD49, SELL, PABPC1, NUPR1, DOP1B, RPS6KB1, TSPO,
LRRC31, SP100, IFNGR1, TENT5A, TAF1, CLEC4M, ATP10D, SF3B1, MEP1B, SSPN, MGP, MS4A4A, DSP, PIK3CA, GPBP1L1, POLR2K, CTAGE9, DLG1, ATP6AP2, KDM5B, NFASC, FYB1, FOLR2, FAM163A, NR1H3,
SCUBE3, SCD5, C2CD3, SLC12A3, NTRK2, MPC2, EVI2A, BIRC3, FTL, CMKLR1, ELK4, SLC1A1, NRIP3, ZNF224, IGFBP5, ARL2BP, WDR45B, DNAJC10, RASA2, PTPN22, ITGAV, CLEC2B, ACAP1, ARMCX2, PJA2,
ZNF274, FMO5, GPSM3, ASH1L, HSBP1, FOXO4, CD52, COPB1, PLSCR4, DDR2, TNIK, ARMCX4, NDUFB2, GSDMB, LBH, GALNT7, RGS16, PTK2B, PRKAG2, FCGR2B, KCTD20, CD74, TP53BP2, MFN1, CD47,
ATP6V1G1, SH3BGRL, MAN1C1, SCPEP1, FCHO1, NCOA3, C7, CTSZ, AK4, NEAT1, ACO1, PLAAT4, VNN1, LOC202181, MORC4, UBE2H, DIP2C, COX6C, THAP12, TNS1, IQCK, PTPRM, SOCS1, SMARCA1, CIB1,
MAP3K2, SMAD5, MAN1A1, BZW1, RBL2, CTSK, SATB1, PDHB, GEM, DAZAP2, PAX8, ACAD10, SHANK2, LY96, THBD, PTPN7, TAAR2, GSE1, SYF2, PSD3, ARL5A, RUFY3, S100A6, ARHGEF6, ALDH2,
ATP2B4, GVINP1, VAMP7, SDCBP, A2M, GPRASP1, PROZ, FAR2, CAPN7, MPC1, PPFIA1, SAMSN1, DENND1C, ADORA3, ME1, ATP6V1C1, CHST4
